# STAT3 (DataSet_03_430)

Organism: Homo sapiens
Source: KnockTF
Method: differential expression after knockdown or knockout of a transcription factor or cofactor; direction is not given

Most changed genes, in the source's order (500):
MT1H, IGFBPL1, VGF, KCNJ10, ORM1, SMTNL2, S100P, RSPH10B, NNMT, FBXO2, C19orf18, CGREF1, CD3G, CALB2, TAC3, CYP4F22, CDC42BPG, TWIST1, C11orf86, MS4A2, SPATA1, RAB27B, FCRL2, KIR2DL3, GPR19,
TRPC6, PPFIA2, KRT78, MTTP, SALL2, SLC2A10, IFNE, CCDC68, NR5A2, RNF180, ADIPOQ, TRPA1, TNNT2, MT1G, IFNA13, PGA5, CDH3, CALHM3, NCCRP1, GJA3, PDE6H, HEY1, LGALS4, GAL3ST2, KHDRBS2,
RTBDN, CABP1, SACK1E, GRXCR2, PADI4, KIF25, RASD2, CHODL, RFPL2, MZB1, SYCE2, OLIG2, TNFRSF11B, CSAG1, CRP, DEFB124, SRL, NANOS3, NOX4, NPC1L1, SPDYE4, CNNM1, ENHO, PAX6, TAL1,
GCKR, SEZ6, SIK1, PNLIPRP3, IFNB1, RND1, SGCE, GOLGA6B, LGI1, CCDC83, IL23A, VSX2, CSF2, ACSM1, TWIST2, PDZK1IP1, NRG2, WDR86, OR52K1, KCNK15, EREG, KLHL31, RSPH10B2, GREM2, ALX1,
CRLF1, DMBX1, HOXA9, ECSCR, CD160, TAF1L, MAP3K15, C11orf65, YAP1, TUBB1, SLC39A5, PTPRD, MATN1, SULT2B1, YIPF7, GDA, CCDC140, LAD1, PRR5-ARHGAP8, CYP21A2, FCER1A, SYNGR4, KCNH6, HSPB8, ZSCAN5B,
GP1BB, USH1G, ARC, SLITRK5, ZNF474, TP53AIP1, NTN4, PDZRN3, PCDHGC4, PLCD4, CHST3, GYG2, DRD5, MEIS1, ANKRD20A1, FGD1, ADRA2A, MT1M, NAALAD2, SLC6A20, NEUROD2, TMIGD2, ASB12, PGA3, HSPB9,
PAX3, CTNND2, B3GNT3, GJD3, SGCA, STAT3, F8A3, F8A2, TMEM150C, PLAC8L1, LRRTM2, SCUBE3, ZNF365, PTN, GPT, AFAP1L2, GHR, KIF7, ASB16, BTN1A1, SLC4A4, COL2A1, KDR, POU5F2, GLUD2,
CDKL2, LRRN1, MAGEB1, CRMP1, PADI1, FAM107A, C3orf22, BEND6, NCKAP5, DIRAS3, TSPAN6, MT1F, RIMS4, NPTX2, RAI2, XKR3, KLB, UBE2QL1, SH2D1B, PNLDC1, TMEM156, DCST1, KIR3DL2, TNFRSF13C, PLA2G2D,
PRRX2, CCDC3, SDR42E1, BEST3, DKK4, DSCAML1, LRRIQ4, ZCCHC12, PCDHGC5, XKRX, DOK5, P2RY12, ANKRD22, ABHD14A-ACY1, PYGM, ANKRD1, ANGPT1, GLYATL1, PRSS41, SPATA9, PLA2G10, REEP2, GPR143, UCN2, NID2,
CXCL3, CSF3, CAV1, PDZK1, STON1-GTF2A1L, LRP2, CALML6, CALD1, GP9, TAS2R4, SLC5A11, RIBC2, C20orf141, RGS16, ZNF385D, ETV1, UBXN10, LOXL4, TSSK4, TRIM67, TTC23L, CERKL, MYCBPAP, POU4F1, SLC4A3,
EGFL6, PTGIS, PTHLH, MAEL, ARSJ, RIMS2, KRTAP5-8, JAKMIP1, DNAH3, PRSS16, NRXN2, PRND, VIL1, LRRC2, PLA2R1, CACNA1B, MOXD1, TTBK1, TTN, FLG2, EFNA2, RASL10B, PCYT1B, FGB, BMP10,
CD5L, RORB, KLHL34, LEP, XCL1, OR2T33, NR4A2, NEXN, TBX2, DPF3, MAPK15, FCRL6, OR2AE1, CYP1A1, KIF5C, C11orf96, MAPT, TBX3, DBNDD1, CTRB2, PADI6, PNCK, BICC1, C11orf91, MADCAM1,
SLAMF1, PSAT1, FGF8, ARHGEF26, EN2, MID1, KLHDC9, AMY2A, FAM9B, CD248, CYP4F11, MMP3, CD40LG, PGLYRP2, TMEM232, SLC5A10, HOOK1, FOXF1, CCL1, HBA1, CYP4F12, CXCL1, HBA2, UMODL1, CLVS1,
TMEM92, C1QL2, C14orf132, OR11A1, TM4SF20, CKMT1A, OR2AT4, WNT4, SPON1, DLG3, SFRP1, PAX9, TMEM40, SOBP, KCNK9, KCNA1, IGFL2, CCNI2, ADAMTS4, FCGBP, EHD2, AK5, OR1L8, TSPAN12, PGA4,
CNKSR1, SIX2, ELF3, SBK2, HEATR4, MSX1, JAM2, CLDN1, FMO1, SPATA8, CLUL1, KLF15, GCM1, TBX18, CDH7, S100A8, HIC1, VAX2, ANGPTL4, CIMIP5, RAMP3, TMEM89, PDE1A, NR2F1, TMEM139,
CD200R1L, PKLR, UPK1A, BCL2L15, OLIG1, CCDC138, HSPB6, CACNB4, CHI3L2, HCG22, UQCRHL, TPTE2, HBD, HES7, KCNH3, AADAT, ESRRB, GPC5, GLI1, FIGNL2, NRN1, INPP5J, THBS2, GGT5, CAPSL,
TMEM54, VSTM1, ARID3C, SLPI, CNFN, ESAM, CXCL13, DOK7, DTHD1, PTGES, LOXHD1, TBC1D28, TKTL2, KCNS1, CTSG, RNF183, GPRC5D, RUNX1T1, BLK, C1orf116, PPP1R9A, SOX6, CACNA1G, GPR21, SLC5A2,
GPR25, MCF2, PCSK9, FAM135B, POU3F2, RIMKLA, CLSTN2, ELAVL3, ZDHHC22, GPR33, FRMPD2, SCUBE1, PF4, BEX5, NDP, ESRP2, RASL12, SAA2, SLC13A3, LRRC15, BEND4, TMEM132B, VWDE, WDR49, PACSIN1,
PTK7, HTR3E, KLHDC7A, ZNF608, VSTM2A, GLIS1, PPBP, PPIAL4C, MYH15, SHANK2, ARHGAP29, TAS2R3, COLEC11, CACNA1C, CPS1, C20orf203, GPR15, STXBP6, DNAH11, TSPAN2, IYD, C9, S100A14, RLN3, CACNA2D1,
CDH22, LAMB1, DEFB1, PLCB4, INHBA, SLCO4A1, IFIT1B, SMARCA1, TREM1, ACTA1, DAPL1, WT1, RPA4, FAM86B2, TIAM2, EFEMP1, HSD17B6, NACA2, MT1E, JAG1, LGALS2, PLXNA4, KLRC4, CYS1, PLA2G4E
